Organism: Homo sapiens
Source: Harmonizome dataset Tahoe Therapeutics Tahoe 100M Perturbation Atlas
Set type: drug perturbation
Association: gene-drug perturbation associations by differential expression of gene following drug perturbation
Measurement: gene expression by RNA-seq

Increased expression (100):
RPS3, RPS12, RACK1, MT2A, HSP90AB1, YBX1, FTL, RPL11, RPL23, B2M, RPL26, EEF2, PTMA, ZFP36, RPLP0, RPL12, RPL3, RPS17, RPL37A, RPL30, DDIT4, RPL7, RPL4, RPS19, RPS4X,
SLC25A5, RPS2, TPI1, LDHA, RPL37, UQCRB, ANGPTL4, NAP1L1, TMSB10, EGR1, RPL9, NACA, HSP90AA1, HLA-A, EIF1, GARS1, NPM1, ADM, SRRM2, RPLP1, COX6C, IFITM3, RPL31, LOC112694756, SFTPA2,
RPS27, RPL21, ARRDC3, CALM1, RPS15A, RPS8, ERO1A, SERINC1, RPL36, HNRNPH1, ARL6IP1, RPS14, KLF6, RPS5, PTP4A2, SET, EEF1G, NFE2L1, MYH9, SOX9, NDUFA1, TOP2A, TPM3, NME2, RPL18,
GPX4, CSDE1, MLEC, JUN, PDCD5, MFGE8, RPL17-C18orf32, COXFA4L3, PPP1R15A, RPL13A, MKI67, SEPTIN7, S100A6, NDRG1, LOC102724023, YWHAB, HSP90B1, MYL12A, PSMA7, ECH1, RPS7, STC2, EIF4G1, CRABP2, SLC25A3

Decreased expression (100):
KCNMA1, TRIO, RPS16, GAPDH, VIM, FNDC3B, PTK2, THSD4, VCL, SLC35F3, SBF2, PITPNC1, MACF1, DST, SDK1, IMMP2L, ACTN4, HMGA2, TNS3, JMJD1C, AGAP1, KCNQ5, AHNAK, TM4SF1, HERC4,
ASAP1, EIF4G3, TBC1D8, CARD18, AFAP1, ATG7, MTHFD1L, USP34, ASPH, MED13L, SEPTIN9, CD44, EFNA5, ZFAND3, TANC2, CRIM1, ZCCHC7, EGFR, EXT1, EHBP1, NF1, ACTG1, LPP, ZNF780B, RASAL2,
NAV2, FBL, NUP98, MYOF, SMAD3, EEPD1, NPAS2, EXOC4, PTPN14, ATXN1, RNF220, RAD51B, ASAP2, VPS13B, CDK19, FAF1, ITGA2, NHSL1, DIAPH2, IGF2BP2, IGF1R, HIVEP3, GNB1, SMYD3, PDE10A,
RERE, AKAP12, UBASH3B, ASH1L, INTS6, ARHGAP32, WWTR1, TCF12, MAML3, PHF14, ZNF207, MYO10, ARID1B, TPM1, IGF2BP3, FUS, CTSD, SAMD4B, CDK13, SPIDR, PLEKHG2, AKAP13, ARHGAP26, STXBP5, RABGAP1L

Gene list: Diammonium Glycyrrhizinate_PANC-1
Diammonium Glycyrrhizinate perturbation in PANC-1 cell line (Tahoe Therapeutics)
